Cardiovascular hipsc existing cardiac traits, PMC5597692 (Table3)
Homo sapiens, Enrichr library Table Mining of CRISPR Studies

Study: PMC5597692
Set type: hits from tables of published CRISPR screens

Genes (29):
- ALDH2 (aldehyde dehydrogenase 2 family member)
- ALPK3 (alpha kinase 3)
- BRAF (B-Raf proto-oncogene, serine/threonine kinase)
- CACNA1C (calcium voltage-gated channel subunit alpha1 C)
- CALM1 (calmodulin 1)
- CALM2 (calmodulin 2)
- CASQ2 (calsequestrin 2)
- DES (desmin)
- DMD (dystrophin)
- GAA (alpha glucosidase)
- GLA (galactosidase alpha)
- KCNH2 (potassium voltage-gated channel subfamily H member 2)
- KCNQ1 (potassium voltage-gated channel subfamily Q member 1)
- LAMP2 (lysosome associated membrane protein 2)
- LMNA (lamin A/C)
- MYBPC3 (myosin binding protein C3)
- MYH7 (myosin heavy chain 7)
- PKP2 (plakophilin 2)
- PRKAG2 (protein kinase AMP-activated non-catalytic subunit gamma 2)
- PTPN11 (protein tyrosine phosphatase non-receptor type 11)
- RBM20 (RNA binding motif protein 20)
- RYR2 (ryanodine receptor 2)
- SCN5A (sodium voltage-gated channel alpha subunit 5)
- TAFAZZIN (tafazzin, phospholipid-lysophospholipid transacylase)
- TBX20 (T-box transcription factor 20)
- TECRL (trans-2,3-enoyl-CoA reductase like)
- TNNT2 (troponin T2, cardiac type)
- TTN (titin)
- TTR (transthyretin)
